Organism: Homo sapiens
Source: Harmonizome dataset LINCS L1000 CMAP Signatures of Differentially Expressed Genes for Small Molecules
Set type: small molecule perturbation
Association: gene-small molecule associations by differential expression of gene following small molecule perturbation
Measurement: gene expression by L1000 assay

Increased expression (85):
1060P11.3, ADM, AHNAK2, ALDOC, ANXA4, AREG, ASNS, ASS1, ATF3, ATP2A2, BHLHE40, BLCAP, BNIP3, BNIP3L, CA9, COL11A1, COXFA4L2, DDIT4, DUSP1, EGLN3, ENO1, ENO2, FADS1, FAM162A, FOS,
FOSL1, FXYD3, GADD45B, GAGE3, GBE1, GPI, GREM1, HEPH, HILPDA, HK2, KDM3A, KLF10, KLF4, KRT20, LEFTY1, LOXL2, MAFF, MAGEA3, MT1X, MXI1, NDRG1, NFIL3, NOL3, NREP, NTRK2,
NUPR1, P4HA1, P4HA2, PAM, PCK2, PDK1, PFKFB3, PFKP, PGK1, PGM1, PHGDH, PLAGL1, PLOD2, POLR1D, PPFIA4, PPP1R3C, PRUNE2, RAB38, RALGDS, SCD, SESN1, SLC16A3, SLC2A1, SLC6A8, SPAG4,
STC1, STC2, TF, TLCD3A, TMEM45A, TNIP1, TP63, TSC22D3, VEGFA, YBX3

Decreased expression (41):
- EFNB2 (ephrin B2)
- RACGAP1 (Rac GTPase activating protein 1)
- KIF14 (kinesin family member 14)
- MNDA (myeloid cell nuclear differentiation antigen)
- TRIP6 (thyroid hormone receptor interactor 6)
- PBK (PDZ binding kinase)
- CDC25A (cell division cycle 25A)
- AURKA (aurora kinase A)
- CDKN2C (cyclin dependent kinase inhibitor 2C)
- CDC25B (cell division cycle 25B)
- EFEMP1 (EGF-like fibulin extracellular matrix protein 1)
- CDC42 (cell division cycle 42)
- CA2 (carbonic anhydrase 2)
- PLK1 (polo like kinase 1)
- TPX2 (TPX2 microtubule nucleation factor)
- UBE2C (ubiquitin conjugating enzyme E2 C)
- CDCA3 (cell division cycle associated 3)
- CENPA (centromere protein A)
- DNAJB1 (DnaJ heat shock protein family (Hsp40) member B1)
- UBE2S (ubiquitin conjugating enzyme E2 S)
- CHI3L1 (chitinase 3 like 1)
- CDKN3 (cyclin dependent kinase inhibitor 3)
- KCTD12 (potassium channel tetramerization domain containing 12)
- PSRC1 (proline and serine rich coiled-coil 1)
- DLGAP5 (DLG associated protein 5)
- CAPN2 (calpain 2)
- LTF (lactotransferrin)
- ASPM (assembly factor for spindle microtubules)
- LEPR (leptin receptor)
- CD14 (CD14 molecule)
- CEP55 (centrosomal protein 55)
- COL3A1 (collagen type III alpha 1 chain)
- KIF23 (kinesin family member 23)
- SLPI (secretory leukocyte peptidase inhibitor)
- CDK1 (cyclin dependent kinase 1)
- GTSE1 (G2 and S-phase expressed 1)
- TACC3 (transforming acidic coiled-coil containing protein 3)
- HSPA1A (heat shock protein family A (Hsp70) member 1A)
- TOP2A (DNA topoisomerase II alpha)
- KIF20A (kinesin family member 20A)
- CDC20 (cell division cycle 20)

Gene set: BRD-K08307026_-666_MCF7_6.0_h_10.0_um
